Organism: Homo sapiens
Source: Enrichr library LINCS L1000 Chem Pert Consensus Sigs
Set type: genes differentially expressed after treatment with a drug or compound
Resource: https://maayanlab.cloud/sigcom-lincs/#/Download

Up-regulated or higher (249):
PTPRN2, KRT17, COL16A1, CFH, NRIP3, DES, NPAS2, KLF10, ZIC1, NPIPB3, CHL1, ROCK2, ZNF264, SEMA4C, CD200, ASPM, AK1, MERTK, CRIP1, PGAP3, MEIS1, CDC45, AURKA, NAV3, SLC25A12,
SH3BP4, FXYD3, SORL1, SLC22A4, COL2A1, BARD1, FST, FASTKD5, IFIT1, KAZN, SKP2, SELENOP, MLLT3, PRR5L, FBXL12, CTNND1, ENPP1, BUB1, CX3CR1, KRT14, CCNF, TRIM14, LAMP5, FZD10, WEE1,
PBX1, FBLN5, PHACTR2, CSE1L, WWTR1, TRIM29, CENPF, TMPO, ATP10D, TOP2A, DKK1, CREB1, KIF4A, CDKN3, CDC42EP3, PLEKHA5, MCM6, SCAND1, DERA, KIF14, CADM1, DLK1, SCGB2A1, CEACAM1, KIF20A,
PCNA, VCAM1, ZNF652, CDK1, DNAJC12, GPSM2, S100A2, LPAR1, CRELD2, RAI2, DPYSL3, IGF1, LMCD1, KRT23, BHLHE41, CANT1, ZNF146, C2CD5, TRAPPC3, CCNB2, FDPS, AGTR1, SLC24A3, ACKR3, TACSTD2,
IFI44L, MAPK6, MCM2, CYCS, ELN, BTK, CYC1, SFRP4, SPARCL1, TUBB4B, STK10, ATF5, TSPAN12, FAP, TSPAN8, NPY1R, SERPINF1, SIGLEC15, SERPINE2, CDC20, NR4A2, CLU, PDLIM5, GNA11, TCIM,
SUSD6, TBC1D8, NDUFB7, LMO2, TXLNA, MECOM, PLK1, KRAS, CRNKL1, KANK1, RET, LRRC17, PLEKHF2, PTPRD, MAP7, SULF1, CHGB, TJP2, HOPX, GAS1, KEAP1, ID4, CDC42EP4, RAB8A, LONP2,
PIGC, NEDD9, TPSB2, XCL1, SQLE, ABCC5, DDX3Y, SOX9, MSMB, SCARA3, COMT, SOSTDC1, LGR5, EFR3A, CDH11, TCEAL1, SMPDL3A, SUV39H1, IGFBP4, MCM5, HELLS, AP5M1, JADE2, HMGCS1, TRIM32,
DLGAP5, COG2, DCN, SLC20A1, CDKN2A, CCNA2, DAAM1, NEFH, GATM, TRPS1, ROBO1, RBP1, CDCA8, HSD17B2, FEN1, CYP4B1, TM4SF1, MB, KCNE4, FNBP1, MSH6, MATN2, PRPF4, ZBED8, HMGN3,
MEIS2, FXYD6, PEG10, NRCAM, VPS28, GOLPH3L, SPON1, ARHGEF40, CEP350, RAB21, UBE2C, MUC16, MARCKSL1, DNAJA1, ATP2A2, MX1, BTBD3, REEP1, RTN2, NMI, WT1, PROM1, DTL, ISLR, PDGFRL,
TXNDC9, TNFRSF21, PVALB, ESR1, RIN2, ANK2, BASP1, SLC26A2, TNS3, KRT5, OBSL1, OLFM1, PLXNC1, LIPT1, FGFR3, ZBTB20, PDLIM3, PEG3, HOXA10, FBLN1, KRT7, NCALD, MGP, INHBB

Down-regulated or lower (244):
ABCC3, ACSL1, ACTN1, ADH1B, ADIPOQ, ADM, AIDA, AKAP12, AKR1B1, ALCAM, ALDH1A3, ALDH2, ALDOA, ALG8, ALOX5, ANXA1, ANXA10, ANXA3, AREG, ARG2, ARPP21, ASNS, ATF3, ATP10B, AXL,
AZGP1, BAG3, BANK1, BLNK, BTG3, CA11, CA2, CASP10, CAV1, CAV2, CCDC86, CCNB1IP1, CCNI, CD163, CD38, CD52, CDC25B, CDC42SE1, CDKN1A, CEACAM6, CES2, CFD, CHI3L1, CHMP4A, CHORDC1,
CHP1, CIB2, CLC, CLGN, CLNS1A, CNIH4, CNN2, COCH, COTL1, CRK, CSGALNACT1, CTNNB1, CTSB, CTSZ, CTTN, CXCL8, CXCL9, CYB561, CYB5A, CYBB, CYP1B1, CYP26A1, DDIT3, DDIT4, DEPP1,
DHRS3, DSTN, ECHDC2, EEF1A2, EIF2S3, EIF4G1, EIF5A, ERBIN, EREG, ESYT1, F2R, F2RL1, FAM171A1, FBXO11, FHL1, FKBP5, FSD1, FTO, GAB2, GALNT12, GCLM, GDI1, GNB2, GPX1, GPX3,
GUK1, HEBP2, HERPUD1, HK2, HLA-DQA1, HMGA1, HMOX1, HOMER2, HOXB6, HOXB7, HOXC6, HSP90B1, IFI30, IFRD1, IFT57, IL7R, IRS2, ITGB3, ITPR3, JCHAIN, KLF6, KLRB1, LAMA4, LAMP3, LEFTY1,
LGALS4, LGMN, LPL, LSM5, LTA4H, MAGEA12, MAGEA3, MAGEA4, MAGEA6, MAN2B1, MAOA, MAP1LC3B, MAPK13, MARCO, MDFIC, ME2, MET, MME, MMP3, MOCOS, MPO, MS4A3, MSX1, MT1E, MT1G,
MT1H, MT1HL1, MT1M, MT2A, MXI1, MYO1C, NAMPT, NETO2, NLRP2, NMB, NQO1, NRGN, NRP1, NSMF, NTAN1, OLFM4, OPHN1, P2RX5, PABPC3, PAK1, PCBP2, PCK2, PHYH, PIM2, PLEK2,
PLEKHA1, PLIN1, PLIN2, PLP1, PNMA2, POU2AF1, PRDX2, PRKACB, PRKAR2B, PROCR, PSAT1, PSMD2, PSMD9, RAB5C, RARRES2, REG1A, RETREG1, RGS2, RIMS3, RIOK3, RPS27L, S100A10, S100A8, S100A9, SAV1,
SCD, SEL1L3, SELENOW, SELL, SEMA3C, SFRP1, SFTPA2, SFTPB, SH3BGRL3, SLC1A1, SLC3A1, SLC7A5, SOCS2, SRC, STC1, STK24, STOM, TAF10, TBXA2R, TCL1A, TCTN2, TFF1, TFPI2, TGFA, TGFB1,
TKT, TMPRSS2, TMSB15A, TNFAIP8, TNFSF9, TRIB3, TRIM2, TSC22D3, UBB, UBE2B, UCP2, UPP1, VAT1, VCAN, VNN1, VWF, WASF1, YBX3, YWHAE

Set: Mesoridazine
